Gene list: BRD-K77480336_-666_A375_6.0_h_10.0_um
Species: Homo sapiens
Database: Harmonizome dataset LINCS L1000 CMAP Signatures of Differentially Expressed Genes for Small Molecules
Set type: small molecule perturbation
Association: gene-small molecule associations by differential expression of gene following small molecule perturbation
Measurement: gene expression by L1000 assay

Increased expression (95):
CCL5, IL6, CD83, FOSB, DNAJB2, NINJ1, JUN, MIR22HG, TRIAP1, CXCL8, G0S2, DDB2, DUSP1, FAS, ICAM1, FADS3, SESN1, FCN1, BIRC3, BCL2A1, TNIP1, SOD2, STAT1, CHAC1, CCDC92,
CD36, IER5, ZMAT3, XIST, KCNJ2, CCL2, GDF15, RELB, TIGAR, ASS1, MMP12, EGR1, GADD45A, PTX3, SLC2A3, MDM2, UCP2, SQSTM1, FDXR, PDGFA, BTG2, S100A11, GCH1, ATF3, TRIM22,
TNFRSF10B, ZFP36, FHL2, OGFRL1, CTSZ, ACTA2, SGPP1, CHI3L1, IL32, PSAP, DDIT3, BASP1, PTGDS, CYBB, CDKN1A, OPTN, LDB3, EHD1, BAX, HMOX1, NEFL, TAP1, RUBCNL, GFPT2, 1060P11.3,
CLU, PTP4A1, RRAD, MKNK2, TNFAIP2, LCP1, DRAM1, RPS27L, IFI27, PLA2G15, HSD11B1, ERAP2, LAMB3, NFKBIA, CXCL10, PRKAB1, PPM1D, TNFAIP3, CCL8, PHLDA3

Decreased expression (84):
KIF20A ITGA6 KIF14 TPM4 LBR CENPF LPAR6 LAMP5 TGFBI PPP2R5C KIF4A SYBU FZD7 CCNF KIF23 DAPK1 GPSM2 MKI67 ITGA4 CP NDC80 KIF18B AURKA ACP6 CDCA8
CDKN1B PLCB1 PSCA CEMIP2 STK39 PAM TNFRSF21 PIK3R1 MEIS2 TNC TM4SF1 HMMR SPARC TIPARP PLK1 ITPRID2 SORL1 BUB1 THY1 TSEN2 CCNA2 NETO2 SPC25 TOP2A CEP55
CCNB1 CDCA3 KCNS3 RGS1 KIF18A CCNB2 GRWD1 ASPM SDC2 PIMREG TMSB15A XYLT1 TBC1D31 AZGP1 TPX2 GTSE1 MDFIC HJURP FXYD5 DEPDC1 HEY1 IGFBP3 PSRC1 ASPH ANXA1
RASA1 TPBG PBK CENPE DLGAP5 CENPA LUM RHOBTB3 RPA3
